Organism: Homo sapiens
Source: Enrichr library LINCS L1000 Chem Pert
Set type: genes differentially expressed after treatment with a drug or compound
Resource: https://clue.io/

Up-regulated or higher (34):
CCDC92, ARID5B, CHAC1, FAM13A, CTH, PTGS1, PON2, LAPTM4B, GRB7, TSC22D1, GARRE1, N4BP2L2, IGFBP2, CCNG2, FZD6, TSPAN6, CDKN1B, TPD52, SYBU, NUPR1, NLRP2, AP2B1, BTG1, SOX4, TSC22D3,
PIK3IP1, EREG, SCYL3, C6orf62, CADM1, HERPUD1, DDIT4, ASNS, ALDH2

Down-regulated or lower (36):
- TCL1A (TCL1 family AKT coactivator A)
- TENT5A (terminal nucleotidyltransferase 5A)
- CD200 (CD200 molecule)
- CEACAM1 (CEA cell adhesion molecule 1)
- NCAM1 (neural cell adhesion molecule 1)
- IGHM (immunoglobulin heavy constant mu)
- DUSP4 (dual specificity phosphatase 4)
- GPX1 (glutathione peroxidase 1)
- THY1 (Thy-1 cell surface antigen)
- RGS4 (regulator of G protein signaling 4)
- MSMO1 (methylsterol monooxygenase 1)
- FGF13 (fibroblast growth factor 13)
- SERPINB5 (serpin family B member 5)
- STOM (stomatin)
- KCNN2 (potassium calcium-activated channel subfamily N member 2)
- CRISP3 (cysteine rich secretory protein 3)
- DCLK1 (doublecortin like kinase 1)
- C3 (complement C3)
- GNAS (GNAS complex locus)
- MAF (MAF bZIP transcription factor)
- TUBB3 (tubulin beta 3 class III)
- KRT13 (keratin 13)
- PLK2 (polo like kinase 2)
- CHGB (chromogranin B)
- CDC25A (cell division cycle 25A)
- SCAND1 (SCAN domain containing 1)
- JMJD6 (jumonji domain containing 6, arginine demethylase and lysine hydroxylase)
- TCF4 (transcription factor 4)
- GUCY1A1 (guanylate cyclase 1 soluble subunit alpha 1)
- RBM15B (RNA binding motif protein 15B)
- PHLDA2 (pleckstrin homology like domain family A member 2)
- DUSP7 (dual specificity phosphatase 7)
- CXCL13 (C-X-C motif chemokine ligand 13)
- SNAP25 (synaptosome associated protein 25)
- NKX3-1 (NK3 homeobox 1)
- JADE2 (jade family PHD finger 2)

Gene list: LJP005 SKBR3 3H-erlotinib-10
